Organism: Homo sapiens
Source: Enrichr library LINCS L1000 Chem Pert
Set type: genes differentially expressed after treatment with a drug or compound
Resource: https://clue.io/

Up-regulated or higher (19):
- SERPINA3 (serpin family A member 3)
- HGF (hepatocyte growth factor)
- SERPINE2 (serpin family E member 2)
- MT1M (metallothionein 1M)
- KAZN (kazrin, periplakin interacting protein)
- H2BC8 (H2B clustered histone 8)
- TST (thiosulfate sulfurtransferase)
- TNFSF10 (TNF superfamily member 10)
- CDKN1C (cyclin dependent kinase inhibitor 1C)
- HOXB2 (homeobox B2)
- COBL (cordon-bleu WH2 repeat protein)
- MT1E (metallothionein 1E)
- KRT7 (keratin 7)
- MAMLD1 (mastermind like domain containing 1)
- SFTPB (surfactant protein B)
- MAOB (monoamine oxidase B)
- AOC1 (amine oxidase copper containing 1)
- HOXB6 (homeobox B6)
- FOS (Fos proto-oncogene, AP-1 transcription factor subunit)

Down-regulated or lower (40):
- ACKR3 (atypical chemokine receptor 3)
- ADAM9 (ADAM metallopeptidase domain 9)
- ADM (adrenomedullin)
- CALML3 (calmodulin like 3)
- CD36 (CD36 molecule (CD36 blood group))
- CXADR (CXADR cell adhesion molecule)
- FABP4 (fatty acid binding protein 4)
- FAM13A (family with sequence similarity 13 member A)
- GNG11 (G protein subunit gamma 11)
- GSN (gelsolin)
- HES1 (hes family bHLH transcription factor 1)
- HOPX (HOP homeobox)
- IGFBP3 (insulin like growth factor binding protein 3)
- LYPLA1 (lysophospholipase 1)
- MERTK (MER proto-oncogene, tyrosine kinase)
- MKNK2 (MAPK interacting serine/threonine kinase 2)
- MMP9 (matrix metallopeptidase 9)
- MXRA7 (matrix remodeling associated 7)
- NOTCH3 (notch receptor 3)
- PDGFD (platelet derived growth factor D)
- PIGB (phosphatidylinositol glycan anchor biosynthesis class B)
- PLCB4 (phospholipase C beta 4)
- PLOD2 (procollagen-lysine,2-oxoglutarate 5-dioxygenase 2)
- PLVAP (plasmalemma vesicle associated protein)
- RGS5 (regulator of G protein signaling 5)
- RTN1 (reticulon 1)
- S100A8 (S100 calcium binding protein A8)
- S100A9 (S100 calcium binding protein A9)
- SCGB2A2 (secretoglobin family 2A member 2)
- SLC5A6 (solute carrier family 5 member 6)
- SNX7 (sorting nexin 7)
- SPARCL1 (SPARC like 1)
- SPOCK1 (SPARC (osteonectin), cwcv and kazal like domains proteoglycan 1)
- SPRR1A (small proline rich protein 1A)
- TGFB1 (transforming growth factor beta 1)
- TGFBI (transforming growth factor beta induced)
- TIMP3 (TIMP metallopeptidase inhibitor 3)
- VEGFA (vascular endothelial growth factor A)
- ZFP36L1 (ZFP36 like 1 zinc finger CCCH-type)
- ZNF395 (zinc finger protein 395)

Gene list: LJP007 PC3 24H-SB-525334-10
